SELUMETINIB
Homo sapiens, PTMsigDB

Category: PERT-P100-DIA

Proteins with sites that go up (3):
- DPF2 (double PHD fingers 2): S142 up
- NUP214 (nucleoporin 214): S1023 up
- PLEC (plectin): T4030 up

Proteins with sites that go down (2):
- EIF4A3 (eukaryotic translation initiation factor 4A3): S12 down
- KIF4A (kinesin family member 4A): S801 down
